IL18
Homo sapiens, Harmonizome dataset LINCS L1000 CMAP CRISPR Knockout Consensus Signatures

interleukin 18. The protein encoded by this gene is a proinflammatory cytokine that augments natural killer cell activity in spleen cells, and stimulates interferon gamma production in T-helper type I cells. Alternatively spliced transcript variants encoding different isoforms have been found for this gene.[provided by RefSeq, Aug 2011] (NCBI Entrez Gene Database, 3606)

Link: https://ncbi.nlm.nih.gov/gene/3606
Set type: gene perturbation
Association: gene-gene associations by differential expression of gene A following perturbation of gene B
Measurement: gene expression by L1000 assay

Increased expression (250):
SRC, VCAM1, FSTL1, COL3A1, ZDHHC6, DNAJA3, EIF1AY, AKR7A2, PLAAT3, ALDH1A2, CDC20, DAPK1, CASP10, FRZB, SFRP4, TMEM176B, COMP, TFPI, HPGD, LGALS13, CILP, ISLR, SPON2, MDFIC, RARRES2,
BGN, SERPINB9, MMP1, HNMT, HMGB2, COL5A2, AKR7A3, IGFBP4, POLE2, COL14A1, CNN3, CTSK, LSM5, METRN, ZBTB18, SKP2, GYG2, ADIRF, SERPINF1, RPS4Y1, WASHC4, OLFM4, TMEM38B, POSTN, ID4,
COL1A2, SAMSN1, EMP3, ZBTB20, SUB1, COL5A1, RCBTB2, COL10A1, MAD2L1, MSANTD2, LGR5, PDZK1, TNFAIP6, TIMP3, MMP11, TFF3, MFAP2, GBP1, RXRA, ADGRG2, DCHS1, MARCKS, NUSAP1, HMGB3, GAS1,
MXRA8, FXYD6, LRRC15, PDLIM5, PRR5, FADS1, ALDH4A1, REG3A, TCF7L2, COL6A2, NID2, CXCL11, ANXA5, CASP1, SRGN, ANP32E, ANKRD10, ASPN, ENPP1, ELN, DNMT3A, SCD, TEX30, TCTA, RSAD2,
LST1, SLC17A3, KDM5D, IGF1, PLSCR4, GATM, PCNX4, INSIG1, TOX3, ZNF423, RAPSN, CD200, RUFY3, KRT20, AKAP7, ENPEP, FCGRT, DDX3Y, CXCL9, CCL19, L1TD1, ISYNA1, MYBPC1, ACTA1, PSIP1,
NKG7, ACAD8, PAXBP1, SELENOW, PGAM1, C2CD5, EFHD1, IPO5, ICAM2, IL11RA, KCNE4, MYBL1, CKM, NES, NINJ2, PDGFD, AEBP1, PCSK5, EPHB2, FUBP1, NAT1, CEBPA, C1S, PXDN, RPA3,
TYMS, NQO2, FBLN2, TM4SF4, REG1B, ITGA6, DUSP5, PNISR, SYNE3, CXCL12, DKFZP586I1420, MCUB, PLAAT4, HMGB1, LMNB2, PRC1, CD93, RBM3, PDGFRB, VPS13A, PTGIS, GOLGA8H, AGT, KIF18B, HOXA11,
MTMR11, DLGAP5, RAB28, THAP9-AS1, HNRNPA2B1, PRDX4, PDGFRL, NANOG, FGFR1, CRY1, ANXA6, NDUFA6, TMEM126B, PLAU, PTTG1, ITGA7, CRIP1, OLFML3, YEATS4, NPY1R, GUSB, TRMT11, TMEM176A, ECI1, JPT1,
CAV1, LMO2, DCPH1, SCGB1D2, LAMP5, LUC7L3, CAPZA2, CCP110, VAMP1, JAM3, STAT4, SCAF4, LMNB1, REX1BD, ACE2, HMGN5, RNASE1, KRT19, CCNG2, DDR2, CXCL13, CTNNAL1, P2RX1, FBLN1, SLAMF7,
CLDND1, CCNB1, SSPN, OGN, HEPH, TNNI2, HSPA13, TARDBP, YTHDC2, CAPN2, PCF11, EXTL2, HELLS, SPINK1, PCLAF, GCNT1, CD300A, COL4A3, CDK8, XPO7, LSM4, IFT81, NDN, PGGHG, TMA16

Decreased expression (250):
SSBP2, GNAS, RNF167, SLPI, CADM1, WDR7, RGCC, TCIM, TACSTD2, AHNAK2, SYNGR3, PEG10, GRIA2, TM9SF3, AUTS2, NCALD, SIK1, FLRT3, L1CAM, CNTN1, TGFA, CYP4B1, JUNB, TRPS1, SYT1,
FOLR1, KRT23, PRAME, CD55, NEBL, MT1X, PTGS2, ATF3, FOXG1, NDRG1, BLNK, MUC16, SEMA3C, KLF5, CXCL8, TSC22D1, MCL1, CPE, ABCG1, KLK11, UCP2, ARHGEF3, PER1, FOSB, TICAM1,
MAP1LC3B, GPM6B, SLC6A14, SCG5, VSIG4, CXADR, SLC26A2, PCP4, PLAUR, SNAP25, MAP7, GARS1, WIPI1, KYNU, MVP, CTSC, LEF1, TRIM29, COL9A2, PRSS21, AQP3, ITPKB, GPRC5A, SNCA, TNFAIP3,
KRT6A, YPEL5, COL4A5, NIBAN1, ZMAT3, FAM107A, PDZD2, LARP6, NEFH, LIMK2, PERP, CLTB, TMEM45A, COG7, BTG2, LAMB3, PCLO, PPL, TGFBI, PTHLH, PMEPA1, IPO13, FOXD1, TPCN1, ATP6AP1,
NRN1, HMOX1, PFKP, FGF13, MYO5A, NR4A2, TUBA4A, ALDH5A1, OXA1L, ZIC1, OGDHL, TBC1D8, STMN2, TPD52L1, NFATC3, PROM1, PPP1R15A, POLDIP2, ZNF395, SGCE, BCL11A, MT2A, HEY1, CFB, SFTPA2,
SLC2A1, CDKN1A, KLF9, RPS6KA2, EML1, MAF, HMGA1, CCDC6, RSL1D1, AMPD3, GAD1, ETHE1, KRT17, STC1, BCL3, KRT5, MUC5AC, TREM1, FCER1A, PCDH9, SOSTDC1, MICALL1, COX7A2L, KLF4, SFTPB,
FLNA, TM4SF1, PTP4A1, BCAS3, FOSL2, OSMR, ARHGEF4, RTN1, KCNAB2, HIGD2A, NEFM, GPNMB, ANXA3, DEFB1, THEMIS2, MEIS1, H2BC5, IFI16, HSPA1A, MEN1, DNAJB2, SCGB1A1, LCP1, CX3CL1, CD74,
OSBPL10, ITGA3, PCSK1N, CALB1, COMT, HSPH1, C1RL, ZNF365, IL17RA, CST3, SPOCK2, GDI2, ZCCHC2, ERMP1, PLEKHB1, ADAMTS1, PARP8, ASNS, DNAJC6, WFDC1, WSB2, SCGB2A1, STXBP6, ENTPD3, RND3,
AKIRIN1, SLC12A2, CYP1A1, SHB, LBH, ADGRL2, RAB11FIP1, NEU1, PIP5K1A, VDAC2, DSTYK, ITPR1, MYH10, FKBP1A, ORAI3, MARCHF6, CCND3, VSNL1, RIPK2, ALCAM, P4HA2, ASAP2, PDGFC, REEP1, CHGB,
SEMA3A, DHRS9, NAV2, ZNF394, ANXA11, KRT7, LRP4, TACC2, OXTR, SF3A1, LTF, S100A8, INA, FKBP5, PNMA8A, TAC1, TRIB1, HMGCS2, CA11, TLR5, MSLN, ROBO1, ATXN1, CD4, MAL
